# Enalaprilat

Organism: Homo sapiens
Source: Enrichr library LINCS L1000 Chem Pert Consensus Sigs
Set type: genes differentially expressed after treatment with a drug or compound
Resource: https://maayanlab.cloud/sigcom-lincs/#/Download

Up-regulated or higher (246):
SERPINI2, C1QB, CXCL13, MRPL12, GSPT1, RPRM, PPARG, KCNJ15, PLXNC1, CPM, AKR7A2, SLC15A2, ORAI3, DAPK1, PMEPA1, DHRS2, TARDBP, WFDC1, HLA-DQA1, UBE2E1, UBP1, NELL2, CRIP1, MICAL2, METRN,
RBPMS, MMP11, IARS2, JPT2, LYN, ALDH3A2, SPOCK1, UBE3B, ANKRD28, TMX1, NPTX2, CADM1, CDH3, TJP2, EIF1AY, FABP6, NTM, INPP5A, MYC, CCN1, MPC2, RNF139, TGFA, F13A1, MRPS12,
ZNF532, IL11, FLRT3, MARCKS, SIAH1, DDAH1, EFHC2, CYP4B1, CD40, GJA1, HPN, RAD21, SULF1, HAVCR1, XYLT1, TRPC1, SNRPE, SPINK1, DUOX1, SLC25A14, PDGFC, MLLT3, BICC1, RHOB, OLFML2B,
HPCAL1, THUMPD1, THBS2, MEX3C, NT5DC2, ALDH1A3, NISCH, CEP70, PRKDC, TNS3, RBM15B, RPS4Y1, PCNX4, DDX17, F5, NPDC1, SLC25A36, TSPYL5, EIF5, RFTN1, FGFR3, CLGN, SLC30A1, HERPUD1, ITGAM,
ECT2, IFT81, C1QA, MZF1, MORF4L1, HMMR, E2F2, MYCN, ZNF518A, IDH1, GNPTAB, RAB2A, LSM5, NPY, BEX4, SIX3, LSP1, PRKCI, MECOM, TYW2, PLS3, CSGALNACT1, PPIC, CGA, CKS2,
SPINT2, HMGCS1, ZFP36, CLEC2B, AURKB, HOXA10, CCNB2, SPAG16, KIF20A, ALDH2, SQLE, KLK2, ADGRE5, TIMM9, NDUFAB1, GDI2, ST3GAL5, CTSH, SPON1, YTHDF1, CYTH4, AKR1C3, CNN3, COL15A1, CDIPT,
HADHB, POSTN, PRR7, ARMCX2, SFRP4, STK26, GSTA1, CTNNB1, FRY, MARCKSL1, PSMG2, PYCARD, KDM5D, FBN2, TACSTD2, DPYSL2, TSPAN13, FADS2, PTGIS, CYB561, SSBP2, LMO3, SEPHS2, CSRP1, PLA2G1B,
LAMC1, EPCAM, G3BP1, FAIM, GTF3C2, SH3YL1, CDH13, PLOD2, TVP23B, DLX5, PHKA1, CACNB2, SERINC5, CREG1, TBX3, LAT2, UPK1B, ARL6IP1, HS3ST1, TESC, MAGEA12, IMPA2, HNMT, CSNK1E, SIRT3,
INHBA, DNMT3B, CCL8, ISL1, YTHDF3, VGLL3, CCNL1, VASH1, LXN, SLITRK5, MSMB, ERI2, NUDT11, GALNT12, ADCY7, EXOSC4, STK10, TUBB6, PCMTD2, ZMIZ1, ANKRD10, MPZL2, CTSZ, GLS, PHKB,
DNAJC15, HMBOX1, KRT19, CEBPZ, RNF128, CETN2, CENPF, AFF1, CCNA2, MTCL1, RPS5, TIAM1, FAP, LSR, ZBTB1, COL11A1, OSBPL10, CLDN7, DSE, CCN2, KDM3A

Down-regulated or lower (247):
ABHD4, ACAT2, ACKR3, ACTA1, ADH1B, ADH1C, ADM, AFM, AK4, ALAD, ALDOC, ALOX5AP, AOC1, APOD, AQP3, AQP9, AREG, ARG1, ATF5, ATP1A1, ATP2A3, AZGP1, BAG1, BCL2A1, BIN1,
BIRC3, BLVRA, BZW2, C1R, C1S, C4BPA, C9, CA2, CAPN1, CAPN2, CAST, CCL20, CCND3, CD2, CD320, CD3D, CD53, CDC20, CDC25B, CDC42, CDHR1, CDO1, CEACAM5, CEACAM6, CHI3L1,
CITED2, CLC, CMAS, CNOT4, COL17A1, COL5A2, COQ8A, CRABP1, CRABP2, CREB3L2, CRELD2, CRK, CRYAB, CTSG, CXCL1, CXCL12, CXCL14, CXCL8, CXCR4, CYP3A4, DAAM1, DDX21, DEFB1, DHRS7, DLK1,
DNAJB1, DNAJC12, DNASE1L3, DNMBP, DUSP22, ECHDC2, ECM1, EEIG1, ELN, ELOVL2, EMP3, ENO2, EPB41L4B, EPHB2, EPHB3, ETS1, FABP1, FABP4, FABP5, FBP1, FEZ1, FGB, FGG, FKBP11, FOSL1,
FRZB, FTH1, GALNT6, GGH, GLUL, GNE, GOLT1B, GOT1, GPRC5A, GPX7, GRHPR, GSTK1, GULP1, HACD3, HBB, HMOX1, HOXA5, HOXB2, HOXB6, HPD, HSPA6, ID3, IFI27, IFIT1, IFIT3,
IGLL1, IL11RA, IL17RB, IL7R, IMP4, INPP1, ITK, ITM2A, ITPRID2, JADE2, JCHAIN, JMJD6, KAZN, KIF3B, KLF4, KLK6, KLRB1, LGALS3, LGALS8, LIG1, LPL, MAL, MALT1, MAP2K1, MAVS,
MBNL2, MCOLN1, MFAP4, MMP10, MMP12, MPHOSPH8, MSL1, MUC5B, NDRG2, NMT1, NR2F2, NR3C1, NRN1, ORM1, PAH, PAPSS2, PCBP4, PCK1, PCK2, PCSK6, PDE4B, PDIA3, PER2, PER3, PGAM1,
PHLDA1, PI3, PIK3C2B, PIN1, PKM, PLCG1, PLGRKT, PLIN2, PLPP3, POLE2, PRNP, PRSS21, PRUNE2, PSAP, PSAT1, PTGES, PTX3, PUDP, PXMP2, RCAN2, RELN, RHOBTB3, RRBP1, S100A8, S100A9,
S100P, SCGB1D2, SCGB2A2, SDF2L1, SELENBP1, SERPINA3, SERPINB1, SERPINE2, SKAP1, SLC12A2, SLC20A1, SLC25A15, SLC26A3, SLC2A3, SLC39A8, SLC75A1, SLN, SMC1A, SORBS3, SPCS3, SPP1, SQOR, SST, SSX2IP, ST6GAL1,
STK17A, STXBP1, TBC1D8, TCIM, TENT5A, TF, TFF3, TFPI, TFPI2, TMEM131L, TMEM176A, TMEM176B, TNFAIP8, TNFSF10, TPBG, TRIM29, UBXN7, UGT2B15, VAT1, VSNL1, ZNF91, ZYX
